Organism: Homo sapiens
Source: Enrichr library Sciplex Drug Perturbation Signatures 2025
Set type: genes differentially expressed after treatment with a drug or compound
Resource: https://jaspar.elixir.no/

Up-regulated or higher (497):
SLC35F5, KATNA1, PMEPA1, WWP1, ACYP2, RPL18, FHIP1A, FNBP1, BAZ2B, SFMBT2, CERT1, FAF1, SFTPA2, MZT2A, MB21D2, LARP4B, REEP5, GPBP1, ITPRID2, ABI2, CREBBP, GPBP1L1, NAA35, DNM2, PACS1,
PAPOLA, SYNJ2, MAVS, MBTPS1, MLEC, RAB3GAP2, MIPOL1, N4BP3, IGFBP2, POLR3H, STARD10, MRS2, DCDC2, MSL2, LRCH1, SAE1, MYOF, PDE8A, PPM1B, PABPC1, MDM2, NHS, SORT1, RGS6, CPA6,
POLR2L, KRT18, PLOD2, MRTFA, PPP1R9A, TM9SF2, CHLSN, POLA2, MLLT10, MED13, ST8SIA4, KIF13B, APP, PKIG, MALRD1, GHITM, PRKD1, COPE, ABHD12, REV3L, PTPRK, KIF14, KPNA2, PRR14L, NINL,
CDC27, TLN2, SLC9A7, ASXL1, ERBB2, CCDC125, ARID3A, FHIT, RUSC2, MINDY2, ARID5B, SLC8A1, RBPJ, KMT2E, PMPCA, PHLDA3, PARD3, KTN1, GNS, VAPB, TMCC1, RBM26, MAP3K1, PGRMC1, DNAJC17,
SBF2, FOXJ3, KIF11, NCALD, AKR7A2, RPS16, TOP6BL, SEC63, NCAM2, FREM2, RAB3GAP1, PDCD6IP, EMSY, GPATCH2L, SCUBE2, CLTC, TCF7L2, NUP155, PRKCH, NR3C1, TMEM63A, APOD, ADGRL1, VEZF1, PRRC2C,
SFXN5, HIBADH, FAM117B, MGMT, WDR43, TEAD1, EPHA6, UBXN7, H2BC5, CFAP97D1, USP48, ATRX, RTN3, KIAA0753, ITPR2, LDLRAD4, ITGB5, POLR1A, OS9, LPCAT3, AMBRA1, SLC24A3, ATP1A4, CTNND2, PPM1G,
LUC7L, NMD3, PIK3CA, STYXL1, ENOSF1, ZNRF1, RNASE12, MAGI3, RANBP10, TMEM87B, ZNF106, CKAP5, RNF111, ITSN2, SPIDR, CLPTM1, ADI1, OLA1, TPD52L1, MAP4K3, AVL9, CA2, HERC4, CDK19, SYNE2,
TANC2, TAOK1, MGP, HDGF, EML2, PDS5B, LGALS12, ARHGAP24, SEC24A, SMURF1, GNB1, UBE2G1, ANK3, CALU, CBR4, ADAMTS19, ZNF280D, GNAS, GPHN, BTBD7, IGFBP4, CFDP1, LRBA, RPL4, PHACTR2,
PARN, TENM3, RNF213, PPP6R1, NPC1, MAP3K13, HSCB, MBD5, PTPRF, JAK2, DNM3, BMPR1A, ESR1, STIP1, RAPGEF1, AK3, OSGIN2, CERS6, KIAA0825, ULK4, DYNC1LI2, WDR70, HNRNPL, BRD10, CHPT1,
SIPA1L1, SLC38A1, COG7, HRNR, STK38, CMTM8, DIDO1, RPL7L1, JAK1, CREB1, GREB1L, TTC23, ATRNL1, IRS1, TMEM64, AKR1A1, PRMT2, NFE2L1, HERC2, USP34, TET3, MYO9A, LDOC1, CEP192, RIN2,
RAB14, ANKRD11, LYPD6B, MEGF9, CDC14A, PAXBP1, PLCL1, OPHN1, PLEKHA5, RALGPS1, BCAS4, DDI2, H2AC6, RABGAP1L, ENPP1, STAU1, PTMA, HIVEP3, SGCG, CENPX, CCDC171, XRCC2, KLHDC10, SFSWAP, CYTH2,
XBP1, NFIB, TNRC6B, GRB14, PTP4A2, PPP3CA, BRAF, ABHD2, G2E3, RICTOR, TOP2A, KDM4A, PPL, GATA3, GPC6, RANBP2, EIF3B, WDFY3, SPTSSB, KSR2, UVRAG, AAK1, PRSS23, POM121C, RSRP1,
MYDGF, PLEKHB2, NKAIN1, ARID1A, EIF4G3, ZNF217, GNAQ, UNKL, BMPR2, RSBN1, COG6, MSI2, MTMR6, MMAB, IWS1, RABGAP1, BCAS3, PPM1H, UBL4A, SRGAP1, SHISA5, PRIM2, AOPEP, TXNIP, ROCK1,
MLLT3, FAM174B, CKAP4, COBL, CDH18, GIGYF2, RNF38, MINK1, STXBP5, TUSC3, FOXA1, CTCF, GULP1, CHORDC1, ARF1, SLC39A6, TRAF3, RAB31, EPB41L5, SPATS2, CHFR, PDZRN3, EIF2S3, ZC3H18, CTSD,
CLU, NKRF, CERS2, SH3BP5, ARHGAP5, MECOM, ADCY9, AMZ1, CENPP, NCOA2, SPG7, DCTN4, ARL15, TEAD3, BASP1, ASPM, CTNNBIP1, DENND4A, FLNB, UTP14C, FARP1, SOS1, PTPRS, CEP350, NIPBL,
EPHA7, RNASEH2C, LURAP1L, STC1, TNKS2, FBXW11, ULK1, MDGA2, CHCHD3, TMPRSS4, TTLL10, THOC2, TTC3, ITFG1, ARRB1, ATP2A3, EFCAB14, JTB, USP47, STC2, FLNA, ASTN2, TAF12, ALCAM, FAM168A,
NF1, CASK, UST, QKI, GATAD2B, ARPC2, ASXL2, NUP107, HS3ST5, SMG1, PIGN, UBE2N, PLCB1, HOOK2, TMEM131, FDPS, QPRT, MUC16, TEX14, MTHFR, ANXA11, CAPN8, GMDS, VPS53, CCSER1,
RPL6, RBMS1, TMC4, CAB39, TAOK3, GPHRA, SPAG9, TBL1XR1, MAZ, ABHD17C, NECAB1, PLXDC2, UBL3, DSTYK, MYL12B, EIF2A, CROT, UBE2D2, BICD1, THSD4, RERE, NRG3, PTK2, BMPR1B, MAPK1,
NCKAP1, TMEM164, DNPEP, ANKRD17, MAD1L1, CHD6, UNC13D, SRSF11, RABEP1, HELZ, CTNNA3, AKAP11, CUTA, KRT8, TTC17, WARS1, RBFOX2, STARD13, SMYD3, MACF1, SYNGAP1, AGPAT3, KLHL20, DSG2, UACA,
DST, HACD3, SCARB1, CALCR, STX16, NBEAL1, SSR4, TENT5A, LATS2, LRP1B, SMIM44, CCNB1, RFX7, TAX1BP1, AFG3L2, NEK7, KMT2A, TSC22D2, RNF103-CHMP3, ERBB4, EPB41L1, CNOT10

Down-regulated or lower (498):
ACBD6 ACTG1 ACTN4 ACTR3 ADAM10 ADAR AFF4 AGO2 AGO3 AHI1 ALMS1 ANAPC5 ANKFY1 ANXA2 AP1G1 AP2M1 APBB2 APLP2 APRT AREG ARFGEF1 ARFGEF3 ARHGAP12 ARHGEF12 ARHGEF3
ARID1B ARRDC3 ASCC3 ASH1L ATAD2 ATP2A2 ATP2B4 ATP8B1 ATP9A ATXN1 AUTS2 AZIN1 B2M B4GALT1 BBLN BCAP31 BDP1 BLZF1 BMP7 BRD4 BRWD1 CA4 CACNG4 CADPS2 CALM1
CALR CANX CAPZB CBX4 CBX5 CCND1 CCT3 CD151 CDC42BPB CDKAL1 CELSR1 CEP95 CHD9 CHURC1 CLDN3 CLDN4 CLNS1A CMIP CNOT4 CSDE1 CSRP1 CSTPP1 CTNNA1 CUL3 CUX1
CYRIB DAAM1 DDX27 DDX56 DENR DEPTOR DLC1 DLG5 DLGAP3 DMTF1 DNAJB6 DOCK7 DPEP2 DPY19L4 ECPAS EEA1 EGR1 EIF2AK2 EIF3E EIF4B EIF4G1 ELF3 EMC10 EMP2 ENAH
ENO1 ERG28 ERRFI1 ESYT1 ETFA EVL EZR FA2H FAM120B FAM168B FAM222B FANCC FANCI FANCM FARSB FBXL18 FBXL20 FERMT2 FGF13 FN1 FOS FOXK2 FOXN3 FTH1 FTL
FUT8 FZR1 G3BP1 GAB2 GAPDH GCH1 GFRA1 GIPC1 GLG1 GNA11 GNB2 GOLGA4 GPATCH8 GPRC5A GRB2 GSE1 GSK3B GTF2A1 GTF3C2 H1-10 H3-3B HCFC1 HDLBP HEATR5B HEATR6
HECTD4 HECW2 HELZ2 HIF1A HIPK2 HMGB1 HMGN1 HNRNPA1 HNRNPD HNRNPM HNRNPR HNRNPU HS3ST3A1 HSP90B1 HSPB1 IFI6 IFITM3 IGF1R IGFBP5 IL13RA1 IMMT INO80 INO80D INSR IQCB1
ISG15 ISG20L2 IST1 ITGB1 ITPKC JARID2 JMJD1C JUP KANSL1 KBTBD2 KDELR1 KDM2A KIF13A KIF20B KMT2C KPNA6 KRT19 KYAT3 LAMTOR1 LARP1 LARP1B LDLR LGALS3BP LITAF LLGL2
LMNA LNX2 LOC112694756 LONRF2 LPP LRRC58 LSM14A LTAP1 LY6E MACC1 MAML3 MAP3K20 MAP4 MAP4K4 MAP7 MARCHF6 MAST2 MCCC2 MCM4 MCU MECP2 MED13L MIB1 MIDEAS MINDY3
MKI67 MMS19 MMS22L MREG MROH1 MRPL13 MRPS34 MTDH MTHFD1L MUC1 MVP MYADM MYCBP2 MYO1E MYO5C MYO6 MZT2B NALF1 NBPF19 NCAPD2 NCKAP5 NCOR1 NDUFAF6 NECTIN2 NFATC2
NFATC2IP NFATC3 NFX1 NOP58 NPAS3 NPLOC4 NR2F2 NRIP1 NSD2 NSMCE2 NSUN2 NUCB1 NUDCD3 NUP62 NUP88 NUP98 ODR4 OGA OPA3 OSBPL8 PACS2 PACSIN2 PALLD PARD6B PAWR
PBRM1 PBX3 PCBD2 PCCA PCMT1 PDLIM5 PDXDC1 PFKFB3 PHF20 PIK3C2A PKIB PKM PKP4 PLEC PLEKHA6 POTEF PPA1 PPDPF PPFIA1 PPIB PPP1CA PPP1R13B PPP2R2C PPP2R2D PPP3CB
PPP4R1 PRC1 PRKAR2A PRKCE PRKDC PRR11 PSMD6 PSME4 PTPN9 PTPRA PUF60 PXDN RAB11FIP1 RAB5A RACK1 RAD23A RAI1 RALY RB1CC1 RBM14-RBM4 RBM39 RBM47 RC3H2 RCAN2 RCOR1
RERG REST REV1 RFWD3 RHOA RNF115 RNF130 RNGTT RPL10A RPL12 RPL13A RPL14 RPL15 RPL28 RPL29 RPL30 RPL31 RPL32 RPL35 RPL35A RPL36 RPL36A RPL37 RPL38 RPL5
RPL8 RPLP1 RPLP2 RPS11 RPS12 RPS14 RPS17 RPS18 RPS19 RPS2 RPS21 RPS25 RPS6 RPS6KA5 RPS6KB1 RPS8 RPS9 RSRC2 RUNX1 RXRA S100A10 SCAF8 SCARB2 SCCPDH SCD
SCD5 SCFD1 SDK1 SEMA3B SEMA3C SEPTIN9 SERINC5 SETD5 SETDB1 SF3B3 SFMBT1 SFPQ SH3RF1 SHTN1 SIAH2 SIDT1 SIL1 SIN3A SKIL SKP1 SLC1A5 SLC25A25 SLC25A5 SLC44A2 SLX4IP
SMARCA4 SMC3 SMG6 SNRPD2 SNW1 SNX14 SOS2 SPTBN1 SPTLC2 SQLE SRP72 SRSF10 SSR1 STAG2 STAMBP STAT1 STX5 SUCLG2 SUCO SULF2 SUPT16H SYPL1 TAMM41 TAPBP TASOR2
TBC1D9 TBK1 TCERG1 TCF12 TET2 TGOLN2 THRB TIMP1 TIMP3 TJP1 TLE1 TLK2 TM7SF2 TMBIM6 TMED10 TMED8 TMED9 TMEM150C TMEM178B TMEM65 TMOD3 TMSB4X TNK2 TNPO2 TOGARAM1
TPD52 TPI1 TPM3 TPM4 TPT1 TRA2A TRIM33 TRIM37 TRIM56 TRMT2B TSEN2 TUBA1B TUBD1 TUBGCP3 UBA52 UBAP2L UBC UBE3C UBTF UCK2 UGDH USP9X UTRN VCL VMP1
VPS35L VPS72 VTA1 WDR1 WDR44 WEE1 XIAP XPO1 XPOT XRCC6 YWHAE YWHAZ ZBTB35 ZBTB43 ZC3H14 ZDHHC20 ZFAND3 ZFHX3 ZFP36L2 ZKSCAN1 ZNF207 ZNF292 ZZEF1

Gene list: MCF7 STREPTOZOTOCIN 10UM 24H
